# CEBPZ

Organism: Homo sapiens
Source: ChEA3 benchmark signatures
Content: genes that change after knockdown of a transcription factor in a lymphoblastoid line

Genes (600):
ISOC2, SLC2A6, AGAP1, MACC1, LINC00339, PHB2, DSC3, ORAI1, NFXL1, PARM1, SIPA1L3, SSRP1, ZNF557, SLC6A9, RASA3, ZNF559, CCDC90B, RBM42, PPP2R5C, SNAPC5, STAT3, ZFX, DHX15, FLVCR2, SLAMF1,
MSMO1, SDCBP, CARD6, SNORA57, ZNF133, RNF19A, RIPK2, SPECC1, LZIC, PEX14, CRYM, PGAM4, SHFL, RMC1, NSUN6, FABP5P3, KEAP1, ZNF227, ABCC9, SCAND1, MRPS31, TTC33, CD69, NINJ1, PTGS2,
LANCL1, FNDC3A, RPL23, NCEH1, SNX25, ENTPD1, LRRC59, RNF157, CDCA7, XBP1, FDPS, ANXA11, NFX1, KIF7, TADA3, HSF1, PTBP1, PSMG3, YPEL5, KIAA1671, TUBB6, CNOT1, METTL25, CTTNBP2NL, RHOH,
MAP3K8, PSMA2, POFUT2, YARS1, COMMD2, AIDA, ABHD5, DANCR, LINC01720, WDR13, EME1, RAB3IP, FAM120A, ERGIC3, CDKN1A, SPA17, TIMM10, PACS1, PAK1, TLE6, TMEM185B, RBM27, FBXW7, TATDN2, ATXN2,
MAT2A, MATR3, UBE4A, AAMP, GRAMD1A, PLIN5, SRSF2, CASP9, MAPK8IP3, MCM7, NCBP1, MAX, PIGH, PCNX4, TMOD1, MED22, MAP4K1, ARID4A, CAAP1, VANGL2, PDP2, CORO1A, PAOX, IGF1R, HEXIM2,
MAP3K11, CXCR5, SLC39A11, STOML2, ARHGAP33, KLF12, SNX30, GIMAP2, POLR1H, SLC44A4, TRAPPC5, H2BC5, PATE3, SMG8, LYPD6B, PFDN2, ATP6V1D, PRKAR1A, EIF2B2, LOC93622, ZBED4, FKBP4, ZKSCAN2, AVPR2, MEX3C,
WDR19, CUL4B, HIF1AN, IFIT3, SPIN1, L3MBTL2, CCNI2, PSPC1, SBNO1, CHSY1, MFSD6, FAM111B, KIF26B, GFM1, UQCR11, DRC4, CAPN2, KCMF1, DOK3, ZNF84, MSL1, VLDLR, RBP1, TRMT44, KLHL7,
RPGR, ARAP1, TRIM66, SLC8A3, EFCAB14, INTS6L, MIR155HG, PDZD8, FLRT3, EIF2B5, FOS, SH3BP1, PHAX, IFI44, SH3BP5L, TEX264, PTPN12, RNF14, WDR26, CD93, LMAN2, IRF7, PNPLA2, HOXC6, GPX7,
B4GALNT4, PLPP3, ICE1, PRMT6, NAT14, MLST8, HMGB1, PPP1CA, BIRC6, SLC26A6, SPRTN, ITPRIPL2, IFT74, IL4R, C1orf115, CEP131, ACSS1, SLC25A45, NOLC1, PPT1, CDK5RAP1, ZNF75A, UBE4B, UBE2V1, NDUFB11,
UPF3B, UBE2E2, FAIM, CENPE, HAUS8, DSE, PRSS45P, EDC4, HMGN2, SNRNP40, TIMM10B, ERLIN2, CXCL9, ZNF383, CERS6, OSBPL2, IGFBP6, CEBPZ, VOPP1, TLR6, ANKRD33, RPL24, ENPP2, SCYL1, CIDEB,
COMMD7, NUDT16L1, SLAMF7, RRN3, SUV39H1, KLF11, CAPN1, TRIM52, RRAGA, ARHGEF7, ARL2, PAQR4, SLC25A13, NSG2, NSMAF, SLC44A2, RASSF4, RING1, INSIG2, SIL1, LCLAT1, MYO1G, MIR1228, CCDC69, LIN54,
ALKBH6, NETO2, DCLRE1A, CLCN3, DCAF16, SLC8B1, SPDYE7P, KIAA1191, RAVER1, MINDY3, NUP85, POLE2, FDX2, RPL27, RNPEPL1, KDM3B, RPL7L1, AGTRAP, PHLDA3, DCP1B, SAMD9, HSD17B7P2, HSD17B7, ZNF124, MMS19,
GART, LPGAT1, DOCK10, SSPN, OTULIN, S1PR4, OAF, PEG10, ARPC4, ZNF830, MMP7, CHML, ZNF589, BMAL1, UBB, ABHD10, CCT6A, SLC25A25-AS1, TM2D1, VARS2, SHISA5, ARL6IP5, APEX1, TCF25, TMEM179B,
AGO1, CREB3L2, MOB3A, IMPA2, HLA-E, TIMD4, PREPL, LYLDT1, CDK2, MAP4K5, LEAP2, KIF3B, EDNRB, MT1F, ZNF205, CCL25, C9orf78, UBXN2A, ST13, GRM8, CLRN1, ZSCAN9, TRIM33, STXBP2, WASL,
CCNF, ITGAE, CD74, ZNF426, CALHM6, EVI2B, PNISR, TTC19, BACH1, SRA1, ZNF326, ADGRG5, MAP3K1, ZNF18, OAT, CTNNA1, SPAST, ABCC5, MYO5C, CHMP4B, HNRNPUL2, CNOT8, AIF1L, KRT10-AS1, TBCE,
SLC4A1AP, FHIT, FAM111A, ERCC1, USH1G, MZT1, DUSP12, GMNN, GAPVD1, RPS15A, GPR84, DMTF1, WIPF1, SCYL3, ZNF511, TOPBP1, CHCHD4, BPHL, HDGF, LTA, RLF, RPS12, KAT2B, PARP10, USP46,
KLHL36, HYAL2, KCTD17, ATP5MC1, ANXA5, SCO2, SERPINB8, LRP5, CNOT3, TEDC2, TP53I3, FKBP2, MIR1224, KATNBL1, STK38L, TFAM, ZFYVE26, PARP9, TAPBP, PIGM, ZNF841, PSME4, C1orf35, SNRPD2, BUD13,
AUTS2, CENPM, FKBP8, PPTC7, GDF11, P3H2, KAT6A, PSMF1, EHD4, SMARCAD1, HOXB2, APIP, SIMC1, CLDN12, RAD23B, RAD54B, RBBP9, ZNF607, CACNA1S, DBF4, MRTO4, HAGHL, PVR, SLC10A3, PARD6G-AS1,
ATP6V0A1, MOSPD1, EIF4EBP1, ZNF691, PARL, ZC3H12A, PCID2, GALC, LINC00616, RPS6KA3, SPC25, BEX4, TRIM47, LINC00273, RPP25L, PSMB6, RGS2, LGALS3BP, STAMBPL1, CXCL8, BRAT1, ACADVL, SND1, LIN9, DAZAP1,
GFI1, EMILIN2, ATP6V1E2, TRAPPC3, RNY5, SIRT2, NME1, LILRB2, SNHG7, DACT1, LOC100129917, HELZ, KMT2A, EXOC4, RAB2A, TAF1, RPL5, IP6K2, HSPD1, PALS1, PCNX3, DHRS2, ATP2C1, ALDH9A1, NEDD8,
GALE, KRAS, SETMAR, TTL, ZBTB26, SLC37A3, KCNN3, SLC30A7, ACSL3, STAG3L4, GNAS, CAPN15, PACSIN1, MCM6, RAB24, TMEM70, PCF11, HCP5, LTAP1, DYM, CPS1, SH2D2A, DDX23, TNFAIP1, RHBDD1,
TMEM207, ZBTB46, OGFOD1, ADNP, BICRAL, ERCC6L, SPATS2, WDR36, CXCL10, CMBL, GPX1, CGAS, FN3KRP, RORA, USP22, IL21R, TCF12, C21orf91, CXCR4, TATDN3, CATSPER2, HMGN4, SNRPG, ZBTB14, TMEM120A,
GNRH1, ISYNA1, SLC3A2, AP2B1, DDX28, PSMB4, FCGR2B, CLUH, NONO, S100PBP, BZW2, ZBTB20, ZNF232, MYCBP2, MORF4L2, PRDM1, PPP1R16B, ADO, PHF1, MAP2K1, COG1, LANCL2, SNRPD3, EGLN3, RUNX3,
METTL23, CADPS2, CYB5A, CDKL3, SCARNA18, RAB37, ZNF248, DCAF6, SRP54, PIMREG, ZZEF1, IL11RA, CTC1, SRGN, ZNF786, URGCP, HOXC13, ALDH8A1, EIF4E2, SLC35E1, SUN1, DNAAF2, CYFIP1, COPS2, CLK1
